GSE79291 1 V 2 STREPTOZOTOCIN MOUSE
Mus musculus, Enrichr library RummaGEO DrugPerturbations 2025

Study: GSE79291
Set type: genes differentially expressed after treatment with a drug or compound
Resource: https://rummageo.com/

Up-regulated or higher (1353):
Mycl, Hbs1l, Mboat7, Uhmk1, Mfn2, Maea, Klc2, Hacd3, Srgap1, Stx11, Syap1, Hnrnpa3, Pde3b, Mxi1, Sparc, Golt1b, Cryab, Myoz3, Pepd, Atic, Rnf141, Kras, Pdpn, Rarres1, Gja3,
Arb2a, Kat7, Mtmr6, Letm1, Pphln1, Extl2, Myom2, Usp14, Pigg, Gmfb, Ubac2, Lamp2, Rngtt, Peds1, Anxa3, Rgs20, Ryk, Elmo2, Otud7b, Apmap, Manba, Emc2, Rnf130, Wnt8b, Alg10,
Tmem184c, Vgll3, Chrnb1, Clptm1l, Itgb5, Lrrc73, Bysl, Tars3, Pip5k1a, Slamf9, Tmbim6, Fbxo4, Xpo5, Zpbp, Ptpn1, Ucn, Mesd, Ilrun, Mtpn, Pcnp, Btbd1, Pcyox1, Tmed7, Bcap29, Pgm3,
Gaa, Arcn1, Selenos, Vash1, Cers6, Agk, Fndc5, Slc35b1, Kctd15, Rom1, Serinc5, Tuft1, Ncstn, Oxr1, Elf4, Nacc2, Mgat4b, Ddost, Abcb9, Exoc2, Rpp25, Cotl1, Xpot, Slc39a6, Nptn,
Stk11, Hoxc9, Cog4, Prr13, Aff3, Sema3e, L3mbtl2, Mettl1, Hspb8, Ccdc127, Jkamp, Mrpl48, Dync1i1, Slain2, Tspan5, Npr3, Arf6, Nphs2, Syt9, Lrit3, Mtch1, Sqstm1, Sirpa, Tmem47, Ssr3,
Dctn2, Rhbdd3, Prm1, Scoc, Rpn2, Canx, Metap1, Ola1, Ppp2r5b, Acsl5, Dusp19, Wdr18, Nars2, Ubqln1, Ngb, Gtpbp4, Gid4, Ywhag, Slc35b4, Mmgt1, Tdrkh, Rhbdd2, Cwc15, Antxr2, Adcy5, Dhx32,
Yipf6, Tdrp, Nipa1, Selenoo, Elac2, Hhat, Zfand3, Mblac2, Klhdc10, Steep1, Slc39a9, Plekha2, Zfp672, Vps33a, Rnf103, Tm9sf1, Pkp2, Gpat3, Arl2, Rfc5, Vopp1, Vwa8, Thra, Prdx3, Mlst8,
Cyld, Lrrc49, Pbx2, Btg3, Tpp1, Sdc4, Mturn, Pofut2, Smim1, Brox, Svep1, Cfl2, Qsox2, Abat, Gart, Pld3, Cldn5, Pmpca, Coa5, Phka2, Naglu, Atg13, Sucla2, Mtmr9, Gpld1,
Rab30, P2ry6, Vps50, Rnf26, Wsb2, Atf6b, Pafah1b1, Hdhd2, Eif3b, Cavin1, Slc30a9, Hoxc8, Rnf5, Pxdc1, Rpn1, Natd1, Slc31a2, Msrb3, Zmpste24, Zdhhc3, Ufm1, Rhbdl3, Nde1, Sec24c, Atp6v0a1,
Ppt1, Prpf19, P3h1, Stau2, Cdkn1c, Ensa, Il18, Nudcd1, Rnf146, Prkd1, Ppm1h, Myo1d, Fam20b, Pcolce, Rad21, Zswim9, Smo, Anxa1, Nell2, Sptlc2, Rhbdd1, Dph6, Ccdc12, Cd81, Alg14,
Nek9, Tmem129, Ddb1, C1qtnf1, Wdr41, Abcf3, Sap18, Tm9sf3, Ift22, Tpd52, Tmem164, Lrrc20, Pspn, Ccdc25, Fkbp14, Arnt2, Ublcp1, Kpna3, Uprt, Piwil2, Ube2ql1, Pdk3, Sla, Rab14, Ctsl,
Amigo1, Kirrel2, Ablim3, B4gat1, Sec23a, Pcdhb15, Wls, Ndc1, Ero1a, Dym, Smad2, Pabir1, Pdk2, Zpr1, Pnpo, Spon1, Stk26, Fez2, Ndn, Smyd2, Tmem123, Elmo1, Nploc4, Arrdc3, Cmtm7,
Creld1, Alg3, Bscl2, Taf13, Txndc5, Ctsb, Nubpl, Snx17, Klhl32, Tmem108, Cln8, Hif1an, Atp6ap1, Astn2, Gtf2e1, Enoph1, Ube2l3, Dpp4, Tac4, Rab10, Snx16, Scap, Ubxn8, Thoc6, Fuca1,
Smim13, Vps25, Trim45, Napepld, Jmjd8, Fgl2, Ssbp2, Abitram, Rassf10, Hdac8, Ecd, Hsd17b7, Xkr8, Tcta, Kics2, Fyn, Mrm1, Psmd1, Ganab, Exoc3, Top1mt, Tspan2, Srprb, St3gal3, Tmem106c,
Fam81a, Pum3, Yipf2, Ptgds, Snd1, Mmachc, Wt1, Sec61a1, Angel1, Scamp1, Anxa4, Eif2b5, Naa50, Atp6v1e1, Abcb8, Gpx8, Clic3, Sod3, Tm9sf2, Gramd1c, Rnf149, Svip, Map2k7, Lrch1, Isy1,
Sptlc1, Bop1, Tacstd2, Pex14, Slc10a3, Timp2, Ccdc86, Pemt, Borcs5, Jmjd7, Ado, Ginm1, Alox12b, Amph, Fuca2, Nob1, Kifap3, Psmf1, Atxn7l3b, Vdac1, Comp, Ahcyl2, Pnrc2, Tsr1, Fer1l5,
Vma12, Rimkla, Efr3a, Itgav, Rab5a, Sbds, Snrnp35, Slc37a3, Eif3m, Cited2, Borcs6, Hps1, Igip, Sema6c, Sh3bp5l, Slc48a1, Uqcc1, Abcf2, Cercam, Fsaf1, Rnft1, Atp5f1d, Uba6, Patj, Lman1,
Loricrin, Spop, Mapkapk2, Os9, Emp2, Lgr4, Lrrc1, Dapk3, Lrba, Abce1, Abca2, Rrn3, Usp20, Blzf1, Srm, Fam234a, Ext2, Dach1, Stmp1, Hpca, Tmem54, Nectin4, Necab3, Rhpn1, Lingo1,
4833439L19Rik, Zfp593, Rala, Ldah, Mppe1, Paxx, Smyd5, Mylk2, Tmed4, Txndc15, Rpap3, Arhgap12, Slc49a3, Maoa, Cab39, Trappc9, C1qtnf7, Ltv1, Tmed9, Alg6, Rad23b, Pomt2, Acadsb, Ubxn2b, Cdc50a,
Net1, Degs1, Scamp2, Flrt2, Stambp, Hsd17b12, Leo1, Gspt1, Lamp1, Plpp5, Eml2, Ppm1b, Pcsk6, Dda1, Nkiras1, Tpm1, Rab3b, Gpsm2, Ap1ar, Ptk7, Lrp11, Cab39l, Nxn, Acsf3, Lemd3,
Pxn, Ephb1, Micu1, Mfsd8, Ptx3, Hars1, Ube3b, Mcu, Cdk20, Poglut1, Vma21, Dctd, Leprotl1, Snx5, Tom1l2, Tmem18, Arih1, Sirt2, Tmod3, Rai2, Ptprn, Magi2, Abca9, Dmac2l, Cyb5d2,
St6galnac3, Mpzl1, Ssbp3, Cdadc1, Fgfr1, Actg1, Gpd2, Rubcn, Sgpl1, Ankrd40, Xrcc5, Grhl3, Ccdc34, Fam3a, Vamp5, E2f1, Reep5, Riok3, Ikbkg, Zc3h14, Tspyl4, Ube3a, Pdia4, Megf8, Hsdl2,
Cops2, Fbxo31, Arl4c, Arvcf, Arhgap19, Nbas, Wfikkn2, Lrrc4, Ncbp2, Srpra, Arl5a, Qki, Dhcr7, Foxl1, Fosb, Ggct, Nfil3, Thumpd3, Smco3, Septin10, Fam185a, Ndfip2, Ddx1, Smyd3, Usp46,
Crem, Slc39a11, Mocs1, Fsbp, Dag1, Paip2b, Rragb, Tmem59, Fbxo28, Nr4a3, Slc52a2, Chmp4b, Rab7, Capn12, Wdpcp, Tmem62, Tctn2, Mrln, Marchf6, Pak1, P3h4, Eif2ak1, Daglb, Tom1, Nupr1,
Pmepa1, Hipk3, Eipr1, Marchf8, Lemd2, Coro2b, Cpq, Acad9, Pold4, Pabir2, Tekt5, Fitm2, Abtb3, Sphk2, Wnt5b, Gdpd5, Plekho1, Rrp15, Mlf2, Lrp12, Tspan15, Mapda, Aga, ZNG1A, Ust,
Wdr47, Pskh1, Tmem109, Galc, Slc25a26, Vps37c, Litaf, Nos1ap, Uck2, Gadd45a, Rmdn3, Ube2q1, Ndrg3, Polr3g, Trpm5, Hspa9, Clic5, Wfs1, Edem1, Etf1, Ncald, Parva, Sar1a, Cltc, Pwp2,
Anks1b, Slc35f5, Pafah1b2, Lrpap1, Bnip2, B3galt6, Arfip1, P4hb, Fam110b, Ccser2, Dolk, Spsb4, Bcl2l2, Tapbp, Osbp, Angptl2, Ehd1, Ipo7, Plbd2, Scg5, Syn1, Dgcr2, Fntb, Tmem167b, Gns,
Tm9sf4, Cd82, Sh3bgrl2, Lman2l, Tmbim1, Mars1, Ppme1, Tmem33, Laptm4b, Gas7, Rnf13, Rab3il1, Pdlim2, Slc68a1, Ajuba, Erlin2, Bpgm, Bmal1, Sil1, Cfap68, Fam91a1, Csdc2, Sh3d19, Mamdc2, Rbms2,
Copb1, Nectin2, Scfd2, Got1, Foxd2, Card10, Alg9, Ptp4a2, Clcn4, Hsd17b4, Dennd5a, Fzd2, Traf3ip2, Cyp2s1, Txnl1, Sap30l, Mycbp2, Nipa2, Kcnf1, Amfr, Creb3l1, Fgfbp1, Emd, Slc2a12, Sft2d2,
Edem2, Gmpr, Lta4h, Nars1, Yipf4, Rrp8, Cltb, Krcc1, Galnt4, Tollip, Gulp1, Trmt61a, Rpf2, Ptprj, Gstcd, Gfm1, Rap1gds1, Trmt10b, Vtcn1, Tdrd5, Cstf2, Aagab, Abracl, B3gat3, Adipor1,
Yipf3, Ctsd, Foxo4, Lrrc59, Mcfd2, Pi4k2a, Disp1, Ergic1, Emc10, Alg2, Fscn2, Nbl1, Lss, Arrb1, Ormdl3, Utp18, Ntf5, Med9, App, Umps, Fam204a, Vamp2, Tmem263, Copz2, Pja1,
Dcaf7, Mrnip, Epn3, Stt3a, Acsl6, Pwp1, Tmod2, Emc1, Anxa2, St6gal1, Mafb, Tsc22d1, Clptm1, Cdip1, Niban2, Hip1r, Marchf3, Rab21, Adipor2, Serinc1, Hacd1, Bpnt2, Pno1, Ywhae, Ca13,
Tnfaip2, Fut8, Micu2, Tmed3, Maged1, Ufd1, Efhd2, Ssr1, Grk5, Uri1, Fam149b, Vps41, Itga3, Tmc7, Rras2, Pcmtd1, Ccdc85c, Golph3l, Ipo5, Actn4, Dcaf8, Foxc2, H6pd, Foxd1, Cyp27a1,
Creg1, Steap3, Borcs7, Unc5c, Acbd6, Btg2, Vti1a, Steap2, Txndc12, Synpo, Atf4, Pdia3, Gsn, Zbtb42, Mtfr1l, Aif1l, Klhl30, Erp44, Itm2b, Sh3bp4, Ddr1, Tob1, Vps8, Isca1, Rnf181,
Map2k1, Med24, Ing2, Mettl25, Ripor1, Mob2, Rmnd5a, Ybx3, Lingo2, Mfsd1, Trappc13, Gng12, Fam222a, Clpb, Bap1, Fndc3b, Ppfibp2, Pla2g7, Enpp5, Pmpcb, Igfbp7, Itfg2, Ehd2, Tssc4, Nebl,
Daam2, Sumf1, Tesk2, Gpr108, Upf3a, Zdhhc2, Sdc2, Syde2, Pigb, Abr, Myl3, Prrc1, Ccdc47, Crb2, Ctbp1, Inip, Fbxo47, Hyou1, Atp6v1c1, Ccdc91, Myoz1, Cul4a, Mtss1, Rrp12, Retreg2,
Tmem260, Tspan3, Pofut1, Plekhb2, Pitpnm3, Tbc1d22a, Pard6b, Cog7, Dpy19l3, Arhgap44, Acbd5, Fem1a, Il20ra, Hoxc6, Icmt, Pbx3, Aftph, Cdon, Plp2, Psmd3, Tapt1, Gmds, Sigmar1, Gnas, Tigar,
Slc36a4, Chmp1b, Tmem65, Galnt1, Gabra4, Cand1, Mageh1, Ppp2cb, Sh3glb1, Sh2d4a, Tmem203, Yap1, Uxs1, Cd99l2, Rmdn2, Eif3j1, Abhd12, Abca5, Cdc42se2, Chmp5, Srxn1, Arhgef16, Sowahc, Znhit6, Pomgnt2,
Mrpl16, Aplf, Nrdc, Glo1, Slc38a4, Ccdc89, Letmd1, Kcna4, Ppa1, Ptrh1, Pomgnt1, Sesn3, Setd3, Nelfe, Nhlrc2, Zfp277, Nes, Cog6, Arsj, Herpud2, Prkci, Desi1, Clcc1, Fxyd6, Efemp1,
Adm, Bmpr1a, Ncoa4, Actr1b, Foxc1, Cse1l, Zbtb7c, Cenpq, Prmt3, Ndfip1, Abcb7, Chp1, Podxl, Rnf14, Ogfod3, Crlf3, Npnt, Pcsk2, Npepl1, Rcn2, Crppa, St7l, Armc6, Ptbp3, Slc66a3,
Gatad2a, Ubap2, Vim, Prkaca, Csnk1a1, Galnt10, Dpy19l4, Tle4, Rtn4, Ccdc92, Tmem179, Il13ra1, Ap1g1, Mtmr1, Atp6ap2, Kdm8, Tmem150c, Sec22c, Tmem9, Dusp16, Efnb1, Tmem120b, Crtc1, Usp9x, St3gal6,
Dap, Acbd3, Armh3, Yaf2, Ipo4, Klhl26, Selenot, Atp6v0a2, H3c13, Kank1, Dusp22, Nap1l1, Ncln, Ccdc73, Rasl11a, Lonp2, Morn4, Itpr3, Nsun2, Kcng2, Spryd3, Ptpro, Ubap1, Tgfa, Mgat4a,
Txnrd2, Pcid2, Taf9b, Mapt, Fbxo9, Aig1, Impg2, Prr5, Gas1, Slc39a7, Scrn3, Usp12, Hgsnat, Cables1, Tiparp, Ghitm, Slc1a4, Vcpkmt, Neurl1a, Prkar2a, Enpep, H1f2, Bcl2l13, Zdhhc9, Cnpy3,
Septin11, Pdlim5, Arsk, Clcn3, Itfg1, Lyrm9, Ebag9, Sp2, C1galt1c1, Carnmt1, Acsl4, Manbal, Tnfrsf12a, Eif2s2, Nol12, Hs2st1, Cxcl12, Dusp8, Entpd7, Slc37a2, Lancl1, Rtn4ip1, Rab3a, Mdfic, Acot9,
Klc4, Ccdc124, Tsr2, Mafk, Vapb, Avpi1, Gpr107, Sdf2l1, Itgb8, Zfp367, Nop58, Sdf4, Slc9d1, Rnf10, Wdr46, Trim37, MMP23B, Nsf, Smim10l1, Pknox2, Hspa13, Oxsr1, Slc41a2, Trp53inp2, Tspyl1,
Gorasp1, Pigs, Tesk1, Npr1, Gpatch2l, Zfand2a, Cdc14a, R3hdml, Mapre3, Rhbdf2, Il11, Lysmd3, Ezr, Ifngr1, Emc7, Aplp1, Sec31a, Chid1, Mvp, Llph, Prnp, Ctps1, Rab3gap1, Hcfc1r1, Dnajb11,
Cdr2, Ppp1r3f, Gpsm3, Lemd1, Ufsp2, Lrp10, Htra1, Nxph3, Pnma8b, Vcp, Spryd4, Cfap36, Necap1, Slc39a13, Aptx, Sulf1, Midn, Ptpn11, Mettl16, Arhgdia, Erfe, Fa2h, Kpna1, Pth1r, Arl10,
Slc30a5, Tmem209, Metap2, Tpcn1, Kcnj12, Tnfrsf21, Creb3l2, Smpd1, Vcf1, Agpat3, Pttg1ip, Hid1, Nudt15, Slc20a2, Borcs8, Pgrmc2, Myo6, Gpx7, Mad2l2, Or6p1, Etfdh, Marveld1, Yars1, Arhgef18, Focad,
Prune1, Sdhaf3, St6galnac6, Rxfp2, Rnf19b, Rtl6, Srrm4, Trmt2b, Lysmd2, Nab1, Polr2m, Znrf3, Crebl2, Orc2, Retreg1, Utp6, Pgghg, Npas2, Mvk, Rragc, Pabpc4, Cd164, Ccdc3, Gpc1, Rrm2b,
Vstm4, Arhgap28, Mme, Habp4, Myzap, Anp32e, Akirin1, Btrc, Pdap1, Bcar3, Dipk2a, Bcam, Cib2, Rilpl1, Copg2, Mrgprf, Asb1, Hs3st6, Hoxa7, Saraf, Fbxo2, Mrpl19, Foxj3, Gfpt1, Cnpy4,
Crtap, Ggt5, Tmem248, Hnmt, Sash1, Csnk1g3, Spsb2, Rab6a, Mob1a, Spats2l, Ppt2, Lin7c, Cd151, Abhd13, Ctnnbip1, Atat1, Psme3, Mgat5b, Tmed10, Nab2, Lmf1, Osbpl5, Pgm1, Gde1, Ergic2,
Ggcx, Ngly1, Lancl2, Ostf1, Osbpl9, Lmbrd1, Slc9a6, Rarb, Tfg, Cep15, Prr15, Ints3, Babam2, Samd5, Twsg1, Marveld2, Znrf2, Nfe2l1, Atp6v0e2, Fto, Tmem161a, Psen1, Golph3, Adck1, Ube2s,
Fam98b, Emc3, Lasp1, Shisa3, Lman2, Ccng1, Epb41l5, Pnpla8, Calr, Gpbp1, Dusp14, Raver2, Snupn, Arhgap24, Ap2m1, Pex13, Appbp2, Pdia6, Wif1, Fkbp9, Ppp6r1, Atxn10, Jrk, Tmem214, Zfp423,
Kdelr2, Jund, Snx1, Dynlt3, Ermp1, Pigt, Fbxw8, Atp6v1a, Asic2, Otud6b, Stt3b, Dnajb2, Rad23a, Nicol1, Amot, Ficd, Ociad1, Akt2, Pals1, Cdkl2, Tmem126b, Serbp1, Gpkow, Ctsh, Zfp146,
Ctnnal1, Nr4a1

Down-regulated or lower (1199):
Adgre5, Pik3r6, Galnt17, Irak2, Ntrk1, Susd2, Prkcq, Scly, Cxxc4, Ablim1, Bik, Csnk1e, Hepacam2, Thrb, Tmie, Map3k7cl, Slc18a2, Pdlim7, Batf2, Boc, Arhgef25, Sparcl1, Arhgef15, Gclc, Mnmip1,
Stbd1, Igdcc3, Gch1, Amotl1, Qrich2, Cdh2, Fermt3, Sh3bp1, Pou2af1, Klhl4, Gata2, HLA-DOB, Ly9, Nefm, Rassf5, Ly86, Samd1, Rcor2, Cx3cr1, Lmcd1, Gprasp3, Cxcr3, Fam110c, Rasal3, Lgals9,
Hdac9, Sncg, Atp8b4, Sstr1, Cxcl16, Spi1, Plin5, Cyp24a1, Crispld1, Hcar1, Xirp1, Eogt, Wee1, Pde5a, Btbd19, Rapgef5, B4galt2, Gchfr, Il4ra, Fam110a, Mthfd1l, Sntb1, Msr1, Hgf, Rap2a,
Marcks, Ltbp1, Tlr9, Slc22a3, B3gnt2, Hhex, Trim2, Ank, Dyrk2, Kremen2, Col6a5, Gpr161, Nkain2, Efr3b, Clic4, Gba2, Fhod1, Tigd4, Mtss2, Fndc1, Pcdha6, Rxra, Cav2, Cimap1b, Lbx2,
Alox5ap, Map4k1, Col15a1, Dpysl3, Trim46, Zfp57, Cep112, Ovol2, Myc, Vldlr, Cyp27b1, Rasl12, Cd14, Chst15, Mob3b, Syn2, Sh2d3c, Evi2a, Nt5e, Srgn, Kcnk6, Sema4f, Rab31, Zfp804a, Dennd2b,
Dpep1, Fzd4, Ptgs1, St3gal4, Mx1, Pip4k2a, Mpdz, Pak1ip1, Atp9a, Ebf1, Adam15, Pola2, Rab34, Sox7, Adgrl3, Laptm5, Prdm16, Fam217b, Gnb4, Vangl2, Haspin, Fnip2, Runx2, Prex1, Plppr5,
Smad6, Micall2, Wscd2, Grap2, Tbx3, Efcab5, Mast3, Tent5a, Chst7, Cysltr2, Ttyh3, Adam22, Rasgrp4, Tcirg1, Spats2, Card11, Rcan2, Hdx, C3ar1, Tmem150b, Fmo4, Nos2, Fam53b, Adamts14, Kifc3,
Apoe, Ncf1, Hck, Mc4r, Cyp8b1, Clec7a, Ephb4, Gimap1, Rgl1, Kcnj8, Arhgap6, Kank3, Emp1, Doc2b, Camkk2, Olfml2a, Zap70, Chst2, Ptgfrn, Ddit4l, Patl2, Tmem204, Fhl3, Aspn, Gdf11,
Hmgn3, Fyb1, Zfp697, Tafa3, Llgl1, Dtx3, Pi15, Gprin3, Dbn1, Mical1, Mgp, Brsk1, Edil3, Mmp28, Slc12a2, Galnt6, N4bp3, Chst8, Ltb4r1, Entpd2, Rhebl1, Tshz3, Esm1, Myh11, CIST1,
Elk3, APOBEC3H, Emid1, Rhbdl2, Tgm2, Pdgfd, Scarb1, Pf4, Vill, Pdia5, Fhl2, Slc46a3, Paqr8, Kctd17, Adra2a, Fmnl3, Atp8a2, Adgra2, Setbp1, Inava, Fam217a, Dennd1c, Ccdc141, Vsig2, Samd13,
Des, Npy1r, Parvb, Plscr5, Nutf2, B3galt1, Cbfa2t3, Nynrin, Cd200, Myo7a, Ptch2, Hspg2, Trim47, Ptger2, Dlg4, Plvap, Slamf7, Atp1a3, Msh5, Lrrc3b, Pltp, Gng2, Slc6a4, Cplx3, Itgb2,
Lratd2, Sema3d, Bace2, Ache, Phkg1, Itih1, Sox17, Gdf10, Mark4, Kif21b, Lama4, Fam110d, Gata3, Ppp1r16b, Ankdd1b, B4galnt1, Cd8a, Pdzrn3, Sdc1, Sidt1, Grem1, Casq2, Cnot12, Cyyr1, Cd244a,
Fgd6, Gimap4, Dsc2, Cilk1, Nps, Fam13a, Plpp3, Stk32a, Arhgef40, Postn, Il2rg, Arhgef2, Septin4, Kcnt1, Fbln5, Wnt5a, Per3, Eeig1, Jag2, Spred3, Ms4a8a, Plbd1, Trim62, Phf21b, Stk10,
Lman1l, Dtx1, Cracr2b, Nup210, Rgma, Cd28, Klhl42, Ido2, Gprc5b, Tead2, Epha4, Kit, Git1, Apbb1ip, Slc1a5, Epha3, Cfap54, Fam149a, Dock6, Rtn4rl1, Adam12, Gpr27, Peg10, Fcgrt, Sec14l2,
Coro2a, Mapk11, Dok4, Fgg, Ms4a4a, Klf3, Cldn15, Ntn4, Spry2, Ptp4a3, Dll4, Nmnat2, Pstpip1, Cyp2u1, Armc2, Prex2, Wdr64, Apcdd1, Acp5, Pole, Entpd1, Ahr, Rbp1, Adamts10, Higd1b,
Pik3c2b, Wipf1, Ly6e, Catsper4, Nova2, Lrrc2, Gng11, Bmf, Ipmk, Lpcat1, Spry4, Capn5, Cobll1, S100a4, Slc2a3, Fgfr3, Ephb6, Egfl7, Spef1, Rilp, Fgr, Mogat2, Arhgef3, Klhl38, Slco3a1,
Epsti1, Parvg, Bex4, Uchl1, Plcb2, Ddah2, Eomes, Plxna4, Fam43a, Rem1, Clec14a, Tie1, Fam171a1, Erln, Mn1, Klhl23, Dmrt2, Tmprss7, Cdc25b, Frem2, Ncoa7, Palm, Ace, Otogl, Ebf4,
Nrxn2, Glb1l3, Card6, Sema5b, Psen2, Pde2a, Crmp1, Klrg1, Rarg, Fam78a, Cdh23, Slc2a13, Batf, Tmc1, Lck, Cpne2, Clnk, Atf7ip2, Slco4c1, Pde4a, Plcg2, Birc2, Nhsl1, Gpr162, Nkain1,
Tbc1d2, Cdkn2c, Abcg2, Lifr, Lamb1, Numb, Bahd1, Tef, Grip2, Ptn, Lmo2, Gnai1, Acr, Ldb2, Sdk1, Slc35e4, Mfng, Pik3cd, Tlnrd1, Als2cl, Pygm, Rara, Zfp704, Bgn, Stard4,
Fam20a, Slc2a9, Thy1, Nrm, S1pr4, Nfkbid, Bcas1, Dram1, Abcc4, Zmat4, Dgkz, Espl1, Zfp575, Lyl1, Gja1, Uba7, Afdn, Tcf15, Hmcn2, Ppfia2, Gpr157, Pla2g4a, Vstm5, Cntfr, Rcn3,
Ednra, Adam33, Erc2, Exoc3l, Flna, Cavin2, Lpar4, Castor1, Fut4, Nrp1, Arhgap31, Ano2, Ncaph, Ikzf1, Itgb1bp2, Mapk12, Rasgrf2, Cdk14, Adgb, Ecm1, Fbxo40, G0s2, Serpinb10, Cmtm8, Kcnj2,
Capg, Bhlhe22, Mbnl3, Chl1, Rinl, Esr2, Lnx2, Snx20, Dlk1, Calhm2, Timeless, Pik3ap1, Nos3, B4galt6, Myo1g, Prr5l, Rgs4, Jag1, Abcc9, Mamstr, Rtl5, Zfta, B3galt5, Ralb, Inpp4b,
Lrp1, Sh2b3, Irf8, Tpm2, P2rx7, Chek2, Krt26, Rgs17, Tal1, Gpr21, Pde8a, Stard8, Klhl6, Gucy1a1, Hapstr2, Ptpn6, Slc12a7, Trib1, Dennd3, She, Hoxb9, Smpdl3b, Sorbs2, Slamf8, Creb5,
Tgif1, Dmtn, Hcrtr1, HLA-DOA, Ecm2, Prrg1, Cd3g, Bmp15, Fhl1, Prag1, Gk5, Hoxb4, Nr1d2, Ak7, Btk, Amz1, Kntc1, Vwa3a, Jak3, Pik3ip1, Ptpru, Basp1, Smox, Tldc2, Or51e2,
Sestd1, Lhfpl1, Stox1, Hs3st1, Tlcd3b, Slc25a45, Tspan14, Rassf4, Adh7, Cfap70, Kif18b, Notch4, Lrrc9, Snn, Coro1a, Trerf1, P3h3, Rps6ka2, Klf2, Hoxb6, Plin4, Capn3, Bid, Kcnq5, Ssh2,
Sema4d, Icos, Col13a1, Ncr1, Tmprss4, Exoc3l2, Ccnd2, Cmklr1, Prdm1, Stk32c, Sipa1, Arhgap9, Zhx3, Bcl11a, Vasp, Mmrn1, Nckap1l, Sinhcaf, Igf1, Nanos1, Fut2, Plxnb3, Sash3, Rps6ka1, Smad7,
Ikzf3, Pard6g, Pou2f2, Dapp1, Dleu7, Dmd, Rasd1, Ank3, Jam2, Sgce, Kcnd3, Mmd2, Glul, Lrfn1, Ramp2, Dnmt1, Plau, Ccrl2, Sgk1, Adam11, Smad9, Heph, Ezh2, Myb, Mgst2,
Kctd12, Hspa12b, Themis2, Ier5, Icosl, Ehbp1l1, Ptprr, Inpp5d, Fas, Rgs12, Tspan18, Itga7, Plk3, Tmem200b, Ccdc88b, Sapcd1, Mab21l3, Cdc42ep4, Atad2, Gad1, Erp27, Nkd2, Zfpm1, Slc25a34, Aoah,
Gpr153, Rasgef1a, Slc4a8, Plaur, Zbtb2, Slc39a12, Gpihbp1, Inka1, Plekho2, Zfp36, Map6d1, Gap43, Ccl22, Cnrip1, Klk8, Ehd3, Aatk, Unc5a, Prrt2, Nid1, Epas1, Hlf, Mef2c, Phtf2, Myo1b, Igfbp3,
Evpl, Tmem100, Grem2, Add3, Atxn1, Cgas, Gcsam, Shfl, Cebpa, Krt19, Ciart, Pi16, Ido1, Mcm3, Nckap5l, Slc29a4, Meis2, Pald1, F8, Ccdc42, Pglyrp2, Rbfox3, Sh2d4b, Nmb, Tmem268,
Sltm, Cybb, Slc6a17, Nyap1, Kitl, Stc1, Enho, Fzd1, Ano1, Gp1bb, Col25a1, Tspan9, Bhlhe41, Asb2, Ctnna3, Mtmr11, Serpini1, Jph2, Gpr88, Ccdc102a, Sh3rf1, Pcdh18, Btnl9, Muc3a, Samd9l,
Gpr150, Krt20, Trim16, Grk6, Ccdc8, Slc15a3, Vsir, Tbc1d30, Meox1, Sdc3, Exoc3l4, Ppp1r18, Rapgef4, Lix1, Cpvl, Shc3, Dab2ip, Calcrl, Tgfb1, Efhc2, Acsbg1, Cyp4b1, Stap1, Dcbld1, Adamts7,
Nt5dc2, Pcdh1, Mmrn2, Trarg1, Cd1d1, Cdc42ep2, Cdh6, Pir, Prickle1, Cabp1, Id3, B3gnt5, Cngb1, Slc12a5, Cyp19a1, Ncf4, Akna, Myrip, Procr, Slc38a1, Rrad, Slc2a10, Klhl24, Eif4e3, Tmem44,
Hecw2, Ltf, Pde8b, Tmem71, Scimp, Il21r, Glis3, Pcdh12, Sorbs1, Id1, Cfap53, Ssh1, Gja4, Tbc1d2b, Pid1, Ccnd1, Fxyd5, Cldn4, Dennd2c, Acap1, Myct1, Rnf152, Bmp6, Icam2, Ggt7,
Fam124b, Slc16a14, Dhh, Crybb3, Cyth4, Tbx21, Evi2b, Chaf1b, Ndrg2, Frmd4a, Itpkb, Havcr2, Map2k6, Smim9, Rtp3, Flt1, Ccdc190, Myl9, Dbf4, Ttyh2, Gcnt2, Zcchc24, Tram1l1, Slc7a10, Sgsm1,
B4galt4, Sema6a, Rnase4, Chst12, Ppp1r3a, Bin1, Capsl, Piwil4, Cdh13, Smtn, Rgs16, Isg20, Heg1, Mctp1, Cmtm3, Slc11a1, Clec9a, Tmem255b, Adgrg4, Tfec, C1qtnf6, Rph3al, Glipr1, Iqsec2, Unc5b,
Plcg1, Pdgfrb, Nkpd1, Rgs18, Eps8l2, Caskin2, Cdhr4, Dock2, Nfatc4, Adamtsl5, Itgal, Arhgef6, Pbx1, Adgrl1, Nsg1, Maf, Cdca7l, Amn, Chst11, Clip3, Hoxb2, Adrb1, Agt, Ccdc192, Adamts1, Adamts5,
Igfbp4, Wnt9b, Rassf6, Itgax, Abcc8, Ttc21a, Phf19, Syt7, Il7r, Cd3e, Gas6, Sack1f, Tspan7, Twist1, Thbs4, Fbxw10, Cav1, Dglucy, Htr7, Smpdl3a, Pdgfb, Gjb1, Baiap3, Dbp, Tmtc2,
Art4, Adgrg5, Tal2, Lypd6, Slc22a23, Dusp7, Srms, Foxo1, Ceacam16, Ripply3, Sh3kbp1, Atp10a, Dnah12, Acer2, Prima1, Adcy6, Dact1, Pparg, Jaml, Snai1, Trim71, Grm7, Trh, Col27a1, ZNF831,
Ip6k3, Cspg4, Cd84, Zfp36l2, Prkd2, Irag2, Enpp1, Tmem131l, Lhx6, Cd68, Mkx, Hoxb5, Nhs, Lrch2, Evl, Slc16a13, Cacng8, Wdr86, Spock3, Ggta1, ZNF648, Gata5, Add2, Pole2, Coxfa4l2,
Ccdc88c, Hcls1, Adamtsl2, Slc16a2, Mrc1, Ppm1j, Vav1, Nxpe3, Map4k2, Lyve1, Dnm3, Kcnc2, Mpp2, Ripor2, Muc1, F7, Magix, Flrt3, Scn1b, Inpp5a, Mmp14, KIAA0408, Pxk, Calml4, Sfta2,
Tubb1, Cbx2, Myom1, Scml4, Shd, Stk39, Aqp6, Slc52a3, Pld4, Lbr, Hoxb3, Hacd4, Atp2a3, Trim14, Tnfsf9, Ackr2, Bmp4, Dusp6, Hesx1, Slc24a3, Fndc11, Calhm6, Mgat3, Flnb, Sema6d,
Arhgdib, Pik3cg, Cfap251, Lmo7, Impdh1, Cpt1c, Plekhg4, Tfpi2, Pnpla7, Rasip1, Cenpt, Col5a2, Trpc1, Mcam, Ripk3, Plscr4, Tmem119, Armc3, Alox12, F2rl3, Abcb1b, 2900026A02Rik, Lrp3, Rspo3, Swap70,
Dclk2, Clec1b, Greb1, Cenpa, Il1rl2, Drd1, Tifab, Cd40, Stx2, Aqp9, Mpig6b, Adgrg1, Nkg7, Kcnt2, Ttpa, Cd300lg, Smad1, Fes, Mknk2, Bin2, Cd48, Mospd2, Tnf, Fam181b, Ica1,
Fscn1, Map3k6, Tmem176b, Lama2, Tmem176a, Lgi4, Map6, Jam3, Ttr, Cck, Gata6, Dnm1, Efnb2, Ramp3, Il27ra, Lrrc55, Atrnl1, Cd37, Jchain, Gypc, Kif26a, Nim1k, Slc7a8, Fmnl1, 6430548M08Rik,
Rftn1, Septin9, Ppp1r3b, Edn1, Alox5, Itga6, Tnfrsf13b, Pkn3, Frrs1, Adra1d, Adgrg3, Cxcr4, Specc1, Nxpe2, Plxna2, Cd7, Cdk18, Sorl1, Acta2, Gbgt1, Slc43a3, Il10ra, Gpr132, Lsmem1, Dipk2b,
Tnfrsf11b, Ccr7, Shisa9, Depdc1a, Arhgap27, Izumo1, Cfh, Mgll, Plxnc1, Ampd3, Arhgap15, Il33, Nhsl3, Tro, Unc45b, Acap3, Lzts1, Tcf7, Lhfpl2, Arhgap25, Clec12b, Galnt7, Frmd3, Plppr3, St6galnac5,
Fam124a, Insl3, Sox13, Etv1, Apobec1, Traf4, Crip2, Fcgbp, Slc25a30, Snai2, Mrgpre, Btla, Cpm, Prdm11, Nhsl2, Nherf4, Ptchd1, Adcy4, Itk, Ldlrad3, Mfap2, Edaradd
